# KISS1R

Organism: Homo sapiens
Source: CM4AI KOLF21J CRISPRi Gene Perturbation Atlas, Harmonizome

Up-regulated genes (230):
ABRA, ACKR3, ACTN4, ACY3, ALMS1, ALOX15B, ALPG, ANKDD1B, ANKRD34A, ANKRD61, ANKRD65, ANXA8, APOBEC3H, ARHGAP9, ART1, ASB15, ASB4, ASPA, ATP10B, ATP13A4, ATP5IF1, ATP6AP1, AZGP1, B4GALNT1, BBS9,
BMX, BTBD19, BTNL8, C11orf42, C1orf141, C1orf162, C1orf185, CACNG8, CARD14, CATSPERT, CCDC27, CCDC62, CCER2, CCN2, CCNA2, CD27, CD34, CELA3A, CFAP47, CHRFAM7A, CIMAP1D, CKM, CLDN2, CLIC4, CLPB,
COX4I2, COX7B2, COXFA4L3, CPB1, CPLX3, CRACDL, CRYGN, CSAG2, CYP2C19, CYP3A43, DDC, DDTL, DHCR24, DLK2, DMP1, DNAH2, DNAJB6, DOK2, DONSON, DPF3, DUXB, EDN2, EOGT, EXTL1, FAM117B,
FAM120AOS, FBLN7, FBXO15, FLT4, FOXN4, FUT2, GABRP, GALNT5, GGTA1, GHRH, GJB1, GK3, GNG5B, GNMT, GPR119, GPR52, GPR85, GZMM, HAL, HAPLN2, HDC, HERC5, HERPUD2, HGFAC, HIC1,
HIP1R, HSD17B1, IDH3A, IFNK, IL40, IMPG2, IQCF1, IRAG2, IRF9, ITM2C, KCNF1, KLRF1, KRT17, LAMB4, LAMC3, LDAH, LDHC, LEP, LGALS14, LHX2, LKAAEAR1, LMOD2, LRRC46, LRRC70, LRRC73,
LTB4R2, LY6K, MAEL, MAP3K8, MC1R, METTL1, MIS12, MRPL30, MUSK, MYLK3, MYO1A, MYOG, MYOZ2, NDP, NEMP1, NFAM1, NIBAN2, NMBR, NPAS4, NRIP3, NUCKS1, OAS3, ODR4, OR2J1, P2RY6,
PANK2, PCDH8, PDCD1, PHF2, PIK3CA, PITX1, PIWIL1, PLA2G5, PMP2, PNLIPRP3, PRRT4, PSORS1C1, PTPRC, RAD21L1, RASL11A, RBBP8NL, RBMXL1, RCBTB1, RERGL, RFPL3, ROM1, RSPH1, SAMD5, SATB1, SERPINB3,
SFTPB, SH3TC2, SLC22A9, SLC24A5, SLC5A10, SLC6A2, SLC7A9, SLCO4A1, SLFN11, SMC3, SMCO4, SPAM1, SPATA32, SPATS1, SPDEF, SPINK4, SPINK9, SPRR2A, SRGAP2C, STRA6, TBPL2, TCP11, TEX12, TEX46, TEX53,
TGM7, THAP8, THRA, TIMM21, TMEM176B, TMEM178B, TMEM190, TMEM40, TMPPE, TNNI1, TOR3A, TRAF3IP3, TRIM74, TTC22, TUBA3E, TUBB8, TYR, UCP3, UPK3B, VPS39, WDR87, WNT16, WSB1, ZDHHC11, ZMYND10,
ZNF366, ZNF398, ZNF473, ZNF492, ZNF649
